GSE184210 0 V 3 GLUCAGON MOUSE
Mus musculus, Enrichr library RummaGEO DrugPerturbations 2025

Study: GSE184210
Set type: genes differentially expressed after treatment with a drug or compound
Resource: https://rummageo.com/

Up-regulated or higher (1190):
Aacs, Aars1, Aasdh, Abca7, Abcc1, Abcc4, Abcc8, Abhd15, Abhd4, Abl1, Abtb1, Accs, Acox1, Acvr1b, Acvr2b, Adar, Adarb1, Adcy6, Adgb, Adgrd1, Adgrl1, Adi1, Adora1, Adora2b, Adprm,
Aebp2, Agbl4, Ago4, Agrn, Agtrap, Ahdc1, Aifm3, Akain1, Akap1, Akap8, Akap8l, Akirin1, Akna, Aldh1l1, Aldoc, Alox12b, Aloxe3, Als2cl, Ambra1, Amigo2, Anapc2, Angptl6, Ank2, Ankmy2, Ankrd39,
Ankzf1, Ano10, Apex1, Apobec1, APOBEC3H, Appl2, Aqp7, Arfrp1, Arhgef11, Arhgef2, Arhgef25, Arid1a, Arl14ep, Arl8a, Armcx1, Arnt2, Arrdc1, Arsa, Arsk, Arvcf, Asah1, Asb13, Asb3, Asphd2, Atf5,
Atg2a, Atosa, Atp11a, Atp1a3, Atp2a2, Atp2a3, Atp2b2, Atp6v0b, Atp6v1b2, Atp6v1c1, Atp6v1d, Atp6v1e1, Atp6v1g1, Atxn1, Atxn2, Avil, Axin2, B2m, B3galt1, B4galt5, Bahd1, Baiap3, Bbc3, Bbs2, Bcas3,
Bcl2l11, Bcl6, Bcl7a, Bcl9, Bend3, Bhlhe40, Bhlhe41, Bicral, Bid, Birc2, Bltp3a, Bnip3, Borcs6, Bpnt1, Brd1, Brd3, Brd9, Brdt, Brpf3, Bsdc1, Bsn, Btg1, Cabin1, Hpca, Cacna1c,
Cacna1d, Cacnb1, Cacng4, Cacng7, Calcoco1, Camk1g, Camk2n1, Camkk1, Carmil3, Cars1, Caskin1, Casp9, Catsperd, Cbfa2t2, Cbfa2t3, Cbx7, Cc2d1b, Ccdc120, Ccdc22, Ccdc28a, Ccdc82, Ccdc92b, Ccdc9b, Ccng2, Ccni,
Ccsap, Cd63, Cd82, Cdc42bpb, Cdc42se1, Cdca7, Cdk5r1, Cdkl1, Cdkn2b, Cdr2l, Cebpb, Cebpg, Celf5, Celsr3, Cep131, Cep162, Cep164, Cep170b, Cep250, Cers2, Cers5, Cfap69, Cgn, Cgrrf1, Chd4,
Chd5, Chfr, Chmp1b, Chmp2b, Chmp3, Chp2, Chst1, Ciart, Cib2, Cirsr, Clcn7, Cldn1, Clk1, Clk2, Cln5, Cln6, Cln8, Cnn3, Cnnm1, Cnnm3, Cnot12, Cnppd1, Cntnap1, Col18a1, Col22a1,
Col5a2, Col6a6, Col9a2, Commd7, Commd8, Coprs, Coq8a, Coro1b, Coro7, Cpeb1, Cplane1, Cpped1, Cpsf1, Cpsf7, Crb1, Crbn, Crebrf, Crocc, Crot, Crtc3, Cry2, Cryz, Cryzl1, Csad, Csf1,
Csmd3, Csnk1e, Cspp1, Ctdsp2, Ctdspl, Ctnnd2, Ctns, Ctsf, Cttnbp2, Cuedc1, Cul9, Cxxc4, Cyb5r1, Cyp4v3, Cyp51, Cyp7b1, Dab2ip, Dazap2, Dbndd1, Dbp, Dcaf5, Dcaf6, Dcaf8, Ddit3, Ddit4,
Degs1, Dennd2b, Dffb, Dhcr24, Dhtkd1, Dhx35, Dhx58, Diras1, Dlgap1, Dmrta1, Dmtn, Dnaaf9, Dnase2a, Dnm1, Dnmbp, Dock1, Dock10, Dpp7, Dpysl5, Drc1, Dtnbp1, Dtx3, Dusp15, Dusp16, Dusp18,
Dusp8, Dvl2, Dync1h1, Dynll2, Dyrk1b, Dzip1, Edaradd, Efna1, Egln1, Ehmt1, Ei24, Eif4g3, Elac1, Elavl3, Elavl4, Elf2, Elovl4, Eml2, Eno2, Entr1, Hlf, Epb41l3, Epha1, Epha5, Ercc4,
Erich6, Etaa1, Etv6, Evi5l, F2rl1, Faap100, Fads1, Fam117a, Fam24a, Fam32a, Fam53c, Fam76a, Fam76b, Fars2, Fasn, Fbxl16, Fbxl20, Fbxl5, Fbxo11, Fbxo25, Fbxo27, Fbxo31, Fbxo32, Fbxo34, Fbxo41,
Fbxo44, Fchsd1, Fcsk, Fdft1, Fdps, Fer1l6, Ffar1, Fgd6, Fhip1b, Fig4, Fignl2, Flcn, Flii, Flt3l, Flywch1, Fn3k, Fnbp1, Fnbp4, Fnip2, Foxj1, Foxn3, Foxo3, Foxr2, Foxs1, FTL,
Fut1, Rufy3, Fyn, Fzd7, Gabarapl1, Gabbr1, Gabbr2, Gad1, Gdf11, Gfod2, Ggps1, Ghitm, Gigyf1, Gipr, Git2, Gm527, Gnpda1, Gnpda2, Gpank1, Gpbp1l1, Gpr137c, Gpr146, Gpr155, Gpr27, Gpr68,
Gpr75, Gpr85, Gprasp2, Gpt2, Grid1, Grid2ip, Grik5, Grina, Grip2, Grk5, Grn, Grpel2, Gsdmd, Gstt1, Gtf2ird1, Gtpbp2, Gucy2d, Guf1, Hacl1, Hacl2, Hars2, Hbp1, Hcn4, Ppox, Hdac11,
Hectd3, Hectd4, Heg1, Helq, Hepacam, Hepacam2, Hexa, Hmox1, Hoga1, Homer3, Hook2, Hps1, Hps3, Hps4, Hs1bp3, Hsdl1, Hspa12a, Hspa12b, Iah1, Icam1, Idh2, Idi1, Idua, Ier2, Ifngr2,
Ift172, Ift81, Iglon5, Ikzf4, Il15ra, Il17ra, Il18rap, Ilrun, Impact, Inka2, Inpp4a, Inpp5e, Inpp5k, Insig1, Insyn2a, Ints6l, Ip6k1, Ip6k2, Ipmk, Iqsec1, Irf2, Irf2bp2, Irf7, Irf9, Ist1,
Itga10, Itga2b, Itga4, Itgb1bp1, Ivd, Jade2, Jade3, Jag2, Jak3, Jakmip1, Jdp2, Jmy, Jph3, Jph4, Jun, Junb, Kank3, Kansl1l, Kat14, Kazn, Kcnab3, Kcnb1, Kcnc2, Kcnh2, Elk1,
Kcnip3, Kcnj11, Kctd15, Kctd2, Kctd21, Kdm4a, Kdm4b, Kdm6b, Kdsr, Khk, KIAA0408, KIAA1217, Kif13a, Kif1a, Kif5a, Kifc2, Klc2, Klc4, Klf10, Klf11, Klf13, Klf3, Klhl14, Klhl24, Klhl3,
Klhl32, Klhl8, Kmt2a, Kmt2b, Kmt2d, Kndc1, Kremen1, Ksr1, L1cam, L3mbtl1, Lamp5, Ldaf1, Ldlr, Leng8, Leprotl1, Lhfpl2, Lhfpl4, Llgl1, Lonp1, Lpar2, Lpar3, Lpcat1, Lpin1, Lpin2, Lrfn1, Lrp2,
Lrp3, Lrpprc, Lrrc4c, Lrrc61, Lsm10, Lss, Lurap1l, Lzts3, Madcam1, Madd, Maf1, Mafg, Man1c1, Man2b1, Man2c1, Map1lc3b, Map2k5, Map3k15, Map4k2, Map7, Mapk12, Mapk15, Mapk3, Mapk4, Mapk7,
Mapk8ip2, Marchf4, Mark2, Mast1, Mau2, Mbd2, Mbip, Mboat2, Mcam, Mcf2l, Mcoln1, Med17, Med26, Med28, Meis2, Mettl13, Mex3d, Mfhas1, Mfsd1, Mgat3, Mgat4b, Mib2, Micall1, Mif4gd, Mims2,
Mipol1, Mknk1, Mknk2, Mlana, Mllt6, Mlxipl, Mmel1, Mnt, Mprip, Mras, Mreg, Mroh1, Mms19, Ms4a8a, Msmo1, Mta1, Mta3, Mthfr, Mtmr3, Mtss2, Mvd, Mxi1, Myd88, Myo16, Myo18a,
Nmi, N4bp2l1, Naa40, Naa60, Nadk, Nalf2, Nampt, Napsa, Nat10, Nav1, Nav3, Nbeal2, Nck2, Ncoa6, Ndrg1, Ndrg3, Nedd4l, Neil1, Neil2, Nek8, Neurl3, Neurod1, Nfe2l1, Nfix, Nfkb2,
Nfkbia, Nfx1, Nhsl3, Nisch, Nkx3-1, Nlgn2, Nod1, Nova1, Nova2, Npas3, Npc2, Npepps, Cnp, Nqo1, Nr1d1, Nr1d2, Nr1h2, Nr3c2, Nrde2, Nrep, Nsdhl, Nsmaf, Nt5c2, Nyap1, Ociad2,
Ogdhl, Ogt, Optn, Osbpl1a, Osgep, Otub2, P2rx3, Pacc1, Pacsin1, Pafah2, Palm, Pan3, Pank2, Papss2, Paqr3, Pard3b, Pard6b, Pard6g, Parp10, Parp14, Parp3, Parp6, Parp9, Patl1, Pax6,
Paxip1, pc, Pcdhb15, Pcgf5, Pcgf6, Pcmtd2, Pcnx2, Pcsk9, Pcyt2, Pde4a, Pdgfb, Pdzd7, Peli3, Per3, Pex11a, Pex11b, Pex26, Pex5l, Pex6, Pex7, Pgap4, Pgap6, Pgpep1, Phaf1, Phc2,
Phf1, Phf10, Phf12, Phf21a, Phf23, Phf3, Phlda1, Phldb2, Phldb3, Phlpp1, Phyhip, Pi4k2a, Pi4kb, Pias3, Pid1, Pigq, Pik3cg, Pik3ip1, Pik3r2, Pim1, Pip4p1, Pip5k1c, Pisd, Pkmyt1, Pkn1,
Plcg1, Plekha4, Plekha5, Plekha6, Plekha7, Plekhf2, Plekhg5, Plekhh2, Plekhm1, Plekho2, Plin2, Plk5, Plpbp, Plpp2, Plppr2, Pnisr, Pnpla6, Pnrc1, Pnrc2, Pogz, Polr3gl, Pou6f1, Ppm1a, Ppm1d, Ppm1k,
Ppp1r26, Ppp1r3b, Ppp1r3c, Ppp3ca, Prex1, Prkar1b, Prkcd, Pkd1, Prmt8, Prnp, Prpf39, Prxl2b, Psmb8, Psmb9, Psme1, Ptgr2, Ptpdc1, Ptpn14, Ptpn21, Ptprm, Ptprq, Pwwp2b, Rab11b, Rab11fip5, Rab12,
Rab19, Rab21, Rab22a, Rab31, Rab36, Rab3il1, Rab43, Rab7, Rabgap1l, Rala, Ralgps1, Ranbp17, Rap1gap, Rapgef1, Rara, Rarg, Rasa4, Rasd2, Rasgef1a, Rasgef1b, Rassf2, Rbm38, Rbm5, Rbm6, Rcan2,
Rcc2, Rchy1, Rcor2, Rdh11, Pan2, Rec8, Reep1, Rela, Relb, Rell2, Repin1, Rere, Retreg2, Retreg3, Rev1, Rflnb, Rfx5, Rfx6, Rgl2, Rgs11, Rhbdd1, Rhbdd3, Rhbdf2, Rhbdl2, Rhoq,
Rhpn2, Rigi, Rimkla, Rims3, Ripk2, Rit2, Rmnd5a, Rnf111, Rnf114, Rnf123, Rnf145, Rnf146, Rnf152, Rnf157, Rnf167, Rnf213, Rnf217, Rnf227, Rorc, Rpain, Rph3al, Rps6ka1, Rps6ka5, Rragc, Rragd,
Rras, Rsbn1l, Rspo3, Rsrc1, Rsrp1, Rtn4rl1, Rufy1, Rundc3b, Rusc2, Rxrb, Samd14, Sars1, Satb1, Sav1, Saysd1, Sbno2, Scgn, Scmh1, Scn1b, Scn8a, Scnn1a, Scrt1, Scyl3, Sdc4, Sec14l1,
Selenow, Sema4b, Sema6a, Sema6d, Sepsecs, Septin3, Sertad4, Sesn1, Sesn2, Setd1a, Setd1b, Setd5, Sfi1, Sfxn3, Sgcz, Sgpl1, Sh2d3c, Sh2d5, Sh3bp4, Sh3bp5, Sh3bp5l, Sh3gl2, Shc2, Shfl, Sike1,
Sipa1l3, Sirpa, Sirt2, Slc12a5, Slc12a9, Slc17a5, Slc18b1, Slc1a4, Slc25a19, Slc25a23, Slc25a36, Slc25a44, Slc26a1, Slc26a11, Slc27a1, Slc27a3, Slc35d3, Slc35e3, Slc37a1, Slc38a2, Slc38a7, Slc38a9, Slc44a2, Slc49a4, Slc4a4,
Slc5a6, Slc61a1, Slc6a15, Slc6a9, Slc7a4, Slc8a2, Slc8b1, Slc9a5, Smad1, Smarcd2, Smim10l1, Smim19, Smurf1, Smyd3, Snca, Snn, Snph, Snrk, Snta1, Sntb2, Snx12, Snx21, Snx32, Sobp, Sord,
Sox13, Sp8, Sparc, Spata13, Spata2, Spata33, Spats2, Spdya, Specc1, Spg21, Sphk1, Sppl3, Spryd7, Sptbn4, Sptbn5, Src, Srebf2, Srpk2, Srrm2, Ssbp2, Ssbp3, Ssh3, St6galnac6, Stac2, Stard5,
Stat2, Stat3, Stat5a, Stat6, Stbd1, Stk38, Stpg3, Stx11, Stx2, Stx3, Stx7, Suds3, Sufu, Sumo1, Sun2, Susd6, Svbp, Svil, Swap70, Syn2, Syne1, Syne2, Syngap1, Syt11, Syt2,
Syt7, Szt2, Taf3, Tafazzin, Taok3, Tap1, Tap2, Tapbp, Tbc1d10b, Tbc1d17, Tbc1d20, Tbc1d22a, Tbc1d24, Tbc1d31, Tbc1d8, Tbccd1, Tbkbp1, Tbpl1, Tbx19, Tcaf1, Tcf21, Tcp11l2, Tcp11, Tctn3, Tdo2,
Tdrp, Tecpr2, Tef, Tenm2, Terf2ip, Tex26, Tex264, Tfdp2, Tgfb1, Thra, Tiam2, Tifa, Timm44, Tjp2, Tlcd1, Tm7sf2, Tmcc1, Tmco6, Tmem131l, Tmem135, Tmem145, Tmem151a, Tmem176a, Tmem176b, Tmem200a,
Tmem220, Tmem230, Tmem231, Tmem268, Tmem44, Tmem50a, Tmem51, Tmem86a, Tnfaip3, Tnfrsf18, Tnfsf13, Tnk2, Tnrc18, Tom1, Tor3a, Tox3, Tpp1, Tpra1, Trafd1, Trappc3, Trim24, Trim35, Trim62, Trim66, Trim67,
Trio, Trnp1, Trp53inp1, Trrap, Tsc1, Tsc22d3, Tshz1, Tshz3, Tspan5, Ttc5, Tuft1, Twnk, Uap1l1, Uba7, Ube2b, Ubp1, Ubxn6, Ucn, Ulk1, Umad1, Unc93b1, Usf2, Usp3, Utp15, Uvrag,
Vars2, Vdac1, Vegfb, Vipas39, Vipr2, Vldlr, Vps11, Vps18, Vps26a, Vps26c, Vps29, Vps39, Vsig10, Vstm2b, WASHC2C, Wbp2, Wdfy1, Wdr13, Wdr41, Wdr45, Wdr62, Wdr81, Wdr97, Wdsub1, Whrn,
Wnk2, Wnt5b, Wwp2, Xpot, Xylb, Yars1, Ypel1, Ypel3, Ypel4, Ypel5, Yy1, Zbtb10, Zbtb18, Zbtb44, Zbtb46, Zc2hc1c, Zc3h10, Zcchc14, Zcchc2, Zdhhc1, Zdhhc3, Zeb1, Zer1, Zfand1, Zfhx3,
Zfp182, Zfp212, Zfp316, Zfp346, Zfp512b, Zfp592, Zfp62, Zfp629, Zfp710, Zfp740, Zfp821, Zfp827, Zfr2, Zfyve1, Zfyve26, Zfyve27, Zfyve9, Zhx2, Zkscan14, Zkscan2, Zkscan4, Zmym3, Zmym6, Zmynd11, Zmynd8,
ZNF189, ZNF317, ZNF362, ZNF444, ZNF777, ZNF791, ZNF839, Znrf1, Zranb1, Zscan26, Zswim4, Zswim8, Zup1, Zyx

Down-regulated or lower (1313):
4833439L19Rik, 6430548M08Rik, Aagab, Aard, Aass, Abcd1, Abce1, Abcf1, Abcg2, Abcg8, Abhd12, Acadvl, Aco2, Acot7, Acot9, Acp1, Acsl5, Acyp2, Adam15, Adam23, Adam32, Adamts17, Adamts4, Adamtsl2, Adgra1,
Adgrg1, Adk, Adora2a, Adpgk, Adsl, Agbl2, Aimp2, Ak2, Ak5, Ak6, Akap3, Akr1a1, Akr1b1, Alcam, Aldh18a1, Aldh3a1, Alg12, Alg14, Alg3, Alg5, Alg8, Alkbh1, Alkbh6, Amigo3, Anapc4,
Anapc5, Ang, Angpt2, Angptl1, Ank, Ankle1, Ankrd33b, Anp32a, Anxa10, Anxa5, Anxa6, Ap1m2, Ap3m1, Ap3s1, Apcdd1, Apmap, Apob, Apof, Apool, Arf1, Arf4, Arfgap1, Arfgap3, Arfip2, Arhgap18,
Arhgap19, Arhgap24, Arhgef10, Arhgef19, Arhgef37, Arid3b, Arl1, Arl3, Arl4d, Armh4, Arpin, Asph, Atf6b, Atp13a1, Atp1a1, Atp5f1a, Atp5f1b, Atp5f1c, Atp5mc2, Atp5me, Atp5pb, Atp6v0e2, Atxn10, Aurka, Aurkb,
B3galt6, B3gnt3, B4gat1, Baalc, Bag3, Baiap2l1, Bambi, Barx2, Bcat1, Bcs1l, Bet1, Bet1l, Bfar, Bhlha15, Bin2, Birc5, Blmh, Blzf1, Bmp1, Bop1, Bora, Bpgm, Brcc3, Brinp2, Brinp3,
Brsk1, Bscl2, Bsg, Btbd17, Btg3, Bub1, Bub1b, Bub3, Bysl, C1qa, C1qtnf1, C2cd4a, C5ar2, Cacfd1, Cad, Cadm1, Calm1, Calm2, Calm3, Calr, Calr3, Capsl, Capzb, Card9, Carhsp1,
Cav2, Cbx3, Ccdc127, Ccdc184, Ccdc69, Ccdc77, Cckar, Cckbr, Ccna2, Ccnb1, Ccnb2, Ccnd2, Ccnf, Ccnjl, Ccnyl1, Cct2, Cct3, Cct5, Cct6a, Cct7, Cct8, Cd151, Cd200r1, Cd24a, Cd320,
Cd96, Cdc123, Cdc16, Cdc20, Cdc25a, Cdc25b, Cdc25c, Cdc26, Cdc37, Cdc45, Cdc6, Cdca2, Cdca3, Cdca5, Cdca8, Cdk1, Cdk11b, Cdk18, Cdk7, Cdkn2c, Cdkn3, Cdo1, Cdr2, Cenpa, Cenpe,
Cenpf, Cenpl, Cenpn, Cenpp, Cenpq, Cenpw, Cep41, Cep55, Cep89, Cfap119, Cfap36, Cgref1, Chct1, Chgb, Chid1, Chpf, Chrne, Chst12, Chst8, Ciao2b, Cimap1b, Ciroz, CIST1, Cited1, Ckap2,
Ckap2l, Ckb, Cks1b, Cldn11, Clic1, Clint1, Clip2, Clptm1l, Cltb, Cltrn, Cmas, Cmbl, Cndp2, Cnih1, Cnpy2, Cog6, Col11a1, Col1a2, Copa, Copb1, Copb2, Cope, Copg1, Cops2, Cops3,
Cops4, Cops5, Cops6, Copz1, Copz2, Coro1a, Cox5a, Cox5b, Cox6a2, Cox7b, Cr1l, Crb2, Creb3l2, Creb3l3, Creld1, Creld2, Crem, Crip1, Crispld2, Crlf2, Cs, Csrp1, Cthrc1, Ctsa, Ctsh,
Ctsl, Ctsz, Cttn, Ctxnd1, Cul7, Cxcr5, Cyb561, Cyb5a, Cyth1, Dad1, Dapk3, Dars1, Dazap1, Dclk1, Dcn, Dctn1, Ddhd1, Ddost, Ddx1, Ddx11, Ddx39a, Ddx49, Ddx50, Ddx56, Dennd10,
Dennd2d, Dennd3, Depdc1a, Depdc1b, Derl3, Dgat2, Dgkb, Dhdds, Dhfr, Dhrs7, Dhx32, Dhx34, Dlgap5, Dlst, Dmrt1, Dnai2, Dnai7, Dnajb11, Dnajb6, Dnajb9, Dnajc1, Dnajc12, Dnajc2, Dnajc25, Dnajc3,
Dnlz, Dnpep, Doc2b, Dpagt1, Dpp3, Drc8, Dsc2, Dsn1, Dstn, Dusp10, Dusp14, Dusp5, Dusp6, Dynll1, E2f5, Eaf1, Ebp, Ecd, Ece1, Edem1, Edem2, Eef1akmt3, Eef1e1, Eef1g, Efcab11,
Efemp2, Efhc2, Ehd1, Ehd4, Eid1, Eif1ax, Eif2a, Eif2b3, Eif2b4, Eif2d, Eif2s1, Eif3b, Eif3d, Eif3g, Eif3j1, Eif3l, Eif4e, Eif4g1, Eif4h, Eif5a, Eif5b, Elac2, Elapor1, Elfn2, Ell2,
Eloa, Elp3, Emc7, Emd, Eme1, Emilin1, Endog, Entpd3, Entpd6, Entpd7, Epcam, Ercc3, Ergic1, Ergic2, Ergic3, Erh, Eri3, Erlec1, Erp29, Erp44, Espl1, Esyt3, Etv4, Etv5, Exoc3,
Exog, Ezr, F11r, F13a1, Fabp5, Faf1, Fam107b, Fam111a, Fam114a1, Fam124a, Fam161a, Fam163b, Fam174b, Fam20a, Fam220a, Fam3c, Fam72a, Fam98a, Fancb, Fanci, Farsb, Fbln5, Fbp1, Fbxo16, Fbxo5,
Fbxw8, Fem1a, Fen1, Fgf12, Fgfr2, fh, Ficd, Fign, Fkbp11, Fkbp14, Fkbp15, Fkbp2, Fkbp7, Fkbp9, Flnb, Flt4, Fndc7, Foxm1, Frem2, Frmd5, Ftsj1, Ftsj3, Gale, Galns, Galnt10,
Galnt5, Galr1, Galr3, Ganab, Gart, Gatd3a, Gatm, Gba1, Gc, Gcg, Gde1, Gdi2, Gfm1, Gfm2, Ggcx, Ggh, Gins3, Gjb4, Gla, Gle1, Glt8d1, Gltp, Glud1, Cycs, Gmds, Gmppa,
Gmppb, Gmps, Gnas, Gnat2, Gnpnat1, Golga2, Golga3, Golph3l, Golt1b, Gorasp2, Gosr2, Got2, Gpatch11, Gpbar1, Gpc4, Gpr108, Gpr15lg, Gpr180, Gpr3, Gpr45, Gprasp3, Gprc5b, Gprc5c, Gps1, Gpx1,
Gpx2, Gpx7, Grem1, Grm2, Grpel1, Gspt1, Gtse1, Guca2a, Gucy2c, H13, H1f0, H1f4, H2ax, H3c13, H6pd, Hadhb, Hapln1, Hapln4, Hars1, Haspin, Hat1, Hbegf, Hcfc2, Hcls1, Hdlbp,
Hephl1, Hgfac, Hid1, Hjurp, Hk1, Hmgb3, Hmmr, Hmx2, Hnrnpa1, Hnrnpa3, Hnrnpc, Hopx, Hoxb13, Hpf1, Hprt1, Hrob, Hsd17b12, Hsd3b7, Hsp90ab1, Hsp90b1, Hspa4, Hspa5, Hspa8, Hspb6, Hspb8,
Htatsf1, Hvcn1, Hyou1, Iapp, Dap, Ica1, Id1, Ier3ip1, Ier5, Ifnar2, Ift20, Ift57, Iftap, Igfbp6, Ikbip, Il33, Ildr2, Ilf2, Immt, Impdh1, Impdh2, Incenp, Ing2, Inhbb, Inpp5f, Ippk,
Iqck, Iqgap3, Irak1, Itfg1, Itm2b, Itm2c, Iyd, Jmjd4, Jmjd8, Jpt2, Kars1, Kcnh1, Kcnk1, Kcnk9, Kdelr1, Kdelr2, Kdelr3, Keap1, Khdrbs1, Kif11, Kif18b, Kif20a, Kif20b, Kif22, Kif23,
Kif2c, KIF4A, Klhl1, Klhl40, Knstrn, Kpna2, Kpnb1, Krt8, Krtap17-1, Krtcap2, Lama5, Lap3, Large2, Larp1b, Lbh, Ldha, Letm1, Lfng, Lgals12, Lgmn, Lin28a, Lman1, Lman2, Lmna, Lonp2,
Loxl4, Lpcat3, Lrp10, Lrp8, Lrpap1, Lrrc59, Lrrn3, Lsm3, Lsm6, Lsr, Ltap1, Ly6g6d, Lyar, M6pr, Macroh2a2, Mad2l1, Maged1, Maged2, Mageh1, Magohb, Magt1, Manf, Map3k19, Mapre1, Mapre2,
Matcap1, Mboat1, Mcfd2, Mcm10, Mcts2, Mcu, Mdh1, Mdh2, Melk, Meltf, Mesd, Hgf, Metrnl, Mettl1, Mettl15, Mfge8, Mical2, Midn, Mis12, Mis18a, Mki67, Mlec, Mlh1, Mllt11, Mmachc,
Mmadhc, Mmd2, Mns1, Mob3a, Mocs2, Mgat2, Mogs, Morc1, Morf4l2, Morn2, Mospd3, Moxd1, Mphosph10, Mpi, Mrpl15, Mrpl17, Mrps24, Mrps28, Msra, Mt3, Mtarc2, Mtfr2, Mybl2, Mycbp, Mycbp2,
Mydgf, Myl6, Myo15b, Myof, Mzf1, Nans, Nap1l4, Ncald, Ncapg, Ncaph, Ncln, Ncstn, Ndc80, Nde1, Drg1, Ndufa1, Ndufa9, Ndufc2, Ndufs2, Ndufv2, Necab2, Nedd9, Nefl, Nefm, Nfyb,
Nfyc, Ngly1, Nifk, Nkd2, Nkiras1, Nln, Nlrp3, Nme3, Nmt1, Noazfp, Nop16, Nop58, Nos1, Nr4a2, Nrdc, Nrg2, Nsfl1c, Nsun2, Ntaq1, Ntn4, Ntrk2, Nucb1, Nucb2, Nudc, Nudcd2,
Nuf2, Nup107, Nusap1, Nxph3, Oat, Obsl1, Odc1, Odr4, Ogfod3, Oip5, Ola1, Olfm1, Olig3, Oma1, Opn3, Or10c1, Or10x1, Ormdl2, Os9, Ost4, Ostn, Ovol2, Oxtr, P2rx5, P3h1,
P3h4, P4ha1, P4ha2, P4hb, Pa2g4, Pabpc4, Paip2b, Pals2, Papss1, Parl, Pbdc1, Pbk, Pclaf, Pcolce2, Pcp4l1, Pcsk1, Pcsk2, Pdcd4, Pdcl3, Pde2a, Pde6a, Pdhx, Pdia3, Pdia4, Pdia5,
Pdia6, Pdxdc1, Pdyn, Pdzk1, Pecr, Pes1, Pex11g, Pex39, Pfdn4, Pfkfb3, Pgam1, Pgd, Pgghg, Pgk1, Pgm1, Pgm3, Phospho1, Pi4k2b, Pif1, Pigs, Pigt, Pimreg, Pir, Pithd1, Pkm,
Plaa, Plat, Plaur, Pld3, Plk1, Plod3, Plpp1, Plpp4, Plpp5, Plpp7, Plxnb1, Pmpca, Pnma5, Pnp, Poc1a, Pofut2, Pold2, Poll, Polq, Polr2g, Polr3d, Pomp, Pon3, Ppa1, Ppib,
Ppih, Ppm1g, Ppp1r3f, Ppp2r5c, Pprc1, Ppt2, Pqbp1, Prc1, Prdx1, Prdx4, Preb, Prep, Prkag1, Prkar1a, Prkcsh, Prlr, Prmt5, Prom1, Prr11, Prrc1, Prss16, Prss36, Prss8, Prtn3, Psen2,
Psma2, Psma4, Psma5, Psma7, Psmb7, Psmc1, Psmc3, Psmc4, Psmc6, Psmd1, Psmd12, Psmd14, Psmd2, Psmd3, Psmd6, Psmd7, Psmd8, Ptcd3, Pter, Ptges3l, Ptprn, Pum3, Pwp1, Pxk, Pycr1,
Qpctl, Qsox1, Qsox2, Rab1a, Rab2a, Rab3d, Rab6a, Rabl3, Racgap1, Rad23b, Rad51ap1, Ramp2, Rangap1, Rap1b, Rars1, Rars2, Rasl11a, Rbm15b, Rbm20, Rbm44, Rbm8a, Rcn2, Rcn3, Reep5, Reln,
Rem2, Rer1, Rexo2, Rfk, Rgs18, Rgs4, RHCE, Rhot2, Rinl, Rint1, Cck, Rnase4, RNF113A, Rnf121, Rnf26, Rnf7, Rnpep, Robo3, Rom1, Rpf2, Rpl12, Rpl3l, Rpn1, Rpn2, Rps27l,
Rraga, Rrbp1, Rrm2, Rrp8, Rsad2, Rsph1, Rtraf, Rusf1, Ruvbl1, Rwdd4a, S100a10, Sack1d, Sapcd2, Sar1a, Saraf, Sardh, Scel, Scfd1, Scfd2, Scg3, Scnn1b, Scoc, Sdc3, Sdcbp, Sdf2,
Sdf2l1, Sdf4, Sdk2, Sec11a, Sec11c, Sec13, Sec16b, Sec22b, Sec23b, Sec23ip, Sec24d, Sec31a, Sec61a1, Sec61b, Sec61g, Sec63, Sel1l3, Selenof, Selenok, Selenom, Selenop, Selenos, Sem1, Septin6, Serbp1,
Serf2, Serp1, Serp2, Serpinb7, Serpine1, Serpini1, Sez6l2, Sf3a1, Sf3b5, Sfpq, Sfr1, Sfxn2, Sgo1, SGO2, Spp1, Shc4, Shcbp1, Shisa2, Shisa5, Sik1, Sil1, Siral2, Six5, Ska1, Slc10a3,
Slc16a10, Slc16a6, Slc17a9, Slc25a10, Slc25a25, Slc25a29, Slc25a3, Slc25a38, Slc25a40, Slc25a5, Slc26a2, Slc2a1, Slc30a5, Slc35a2, Slc35a4, Slc35b1, Slc35c1, Slc35d2, Slc35e1, Slc37a4, Slc38a10, Slc38a3, Slc38a5, Slc38a8, Slc39a11,
Slc39a7, Slc39a8, Slc66a2, Slit3, Smdt1, Smim40, Smoc1, Smpd1, Smtn, Snap25, Snd1, Snrnp35, Snrpa1, Snu13, Snx11, Snx5, Snx7, Sod1, Sod3, Sorcs1, Sorcs2, Spag5, Spc24, Spc25, Spcs1,
Spcs2, Spdl1, Spg7, Spint2, Spns2, Spon2, Spry4, Spryd3, Srarp, Srm, Srp14, Srp19, Srp68, Srp72, Srp9, Srpra, Srprb, Srsf3, Srxn1, Ssr1, Ssr2, Ssr3, Ssr4, Sst, Sstr3,
St6gal1, St7, Stc2, Stip1, Stmn2, Strip1, Stt3a, Stx16, Stx5a, Suclg1, Sumf2, Sumo3, Suox, Supt5, Surf4, Swi5, Syngr2, Sys1, Syt13, Syvn1, Tacc3, Tafa1, Tafa2, Tafa4, Tafa5,
Tagln2, Tagln3, Taldo1, Tapbpl, Tasp1, Tbc1d19, Tbl2, Tbrg1, Tceal3, Tceal5, Tceal8, Tcerg1l, Tcim, Tcp1, Tcta, Tdg, Tdp1, Tedc1, Tent5a, Tent5b, Terb2, Tes, Tex30, Tfg, Tfr2,
Tgds, Tgfb3, Thbd, Thbs3, Thoc3, Thop1, Thrsp, Ticam1, Timm10b, Tkfc, Tma7, Tmed10, Tmed2, Tmed3, Tmed4, Tmed9, Tmem120b, Tmem132a, Tmem141, Tmem165, Tmem167, Tmem167b, Tmem184c, Tmem198, Tmem214,
Tmem219, Tmem248, Tmem258, Tmem263, Tmem39a, Tmem59, Tmem59l, Tmem62, Tmem9, Tmsb10, Tnfrsf12a, Tnfrsf21, Tns3, Tomm40, Tomm40l, Top2a, Tor1b, Tpcn1, Tpd52, Tpgs2, Tph1, Tpi1, Tpm1, Tpm3, Tpx2,
Tra2b, Trabd, Traip, Tram1, Trappc1, Trib2, Trim9, Trip13, Trmt10a, Troap, Trpc4ap, Trpc5os, Trpm1, Trpv1, Trpv3, Tspan1, Tspan13, Tspan31, Tspan6, Tspan7, Tsr1, Ttk, Ttc1, Ttc12, Ttc13,
Ttll12, Ttr, Ttyh1, Tuba1a, Tuba1b, Tuba1c, Tubb2a, Tubb4a, Tubb4b, Tubb6, Tubg1, Tusc3, Txk, Txlna, Txn1, Txndc11, Txndc5, Txnl1, Tyro3, Tysnd1, Uap1, Uba1, Uba5, Ube2c, Ube2g2,
Ube2j1, Ube2l3, Ube2n, Ube2s, Ube2v2, Ubfd1, Ubxn4, Uchl3, Ufc1, Ufm1, Ufsp2, Uggt1, Ugp2, Uimc1, Umps, Unc5a, Upk3a, Uqcrc1, Uqcrc2, Ush1c, Uso1, Usp5, Usp50, Uts2b, Vamp3,
Vapb, Vcp, Vdr, Vgf, Vkorc1, Vps45, Vrk1, Wars1, Wdr25, Wfs1, Wipi1, Wnt5a, Wsb1, Xbp1, Xrcc6, Ybx1, Ybx3, Yif1a, Yif1b, Yipf2, Yipf5, Yipf7, Ykt6, Ywhae, Ywhah,
Ywhaq, Ywhaz, Zc3h15, Zcchc12, Zcchc17, Zfp366, Zfp771, Zfyve21, ZNF25, ZNF324, Zwilch
